DDX60L
Homo sapiens, CM4AI KOLF21J CRISPRi Gene Perturbation Atlas, Harmonizome

Up-regulated genes (192):
ABHD15, ADAM21, AGXT2, AIPL1, AKR1B10, ALLC, ALOX15B, AMN, ANKRD33, ANKRD63, ASB4, ASTL, ATOH7, AVPR1B, BCL11B, BIN1, C11orf16, C16orf78, CBX4, CCDC97, CD63, CD80, CEACAM21, CFC1B, CGA,
CLC, CLDN2, CLEC14A, CLEC4D, CMTM7, CNGA3, COL17A1, CPLX3, CSNK2A2IP, CXorf65, CYP3A4, CYSLTR1, DBH, DCAF4, DEFB108B, DLK1, DLK2, DNAJC22, DZIP1, EDNRA, EML3, EPGN, EXOC1, F2RL2, FAM81B,
FCRL3, FOXI2, FOXP3, FREM3, GAN, GBP2, GFPT1, GLUD2, GLYATL1B, GMCL1, GPR33, GRM5, GSC2, GUCY1A1, HAMP, HMG20A, HSPB7, HTR3C, IFITM5, IL36G, IRX1, ISL1, ITCH, ITGB6, ITPRIP,
KCNG3, KLC4, KRT20, KTN1, LGALS12, LIN7A, LMOD2, LMX1A, LRRIQ3, LY6G6C, MAGED4, MAJIN, MATCAP1, MEPE, MISP, MMP20, MORC3, MSANTD2, MSMP, MTMR14, MYDGF, MYOZ2, NDST4, NEURL3, NMUR1,
NOM1, NPBWR1, NPIPB8, NQO2, NT5C1B, NUAK1, NUBP2, OR13C3, OR1A1, OR1D2, OR2J1, OR51I2, OR52E5, OXGR1, PAX6, PMCH, PNOC, PPIB, PRSS41, PSG9, PTF1A, PTGS1, PTP4A1, PTPN20, PTPN7,
PTPRS, REELD1, RFPL2, RHAG, RNASE6, RNF113B, RSF1, SACK1B, SBSN, SCEL, SDR16C5, SEPTIN5, SETSIP, SINHCAF, SKA3, SLC28A3, SLC32A1, SLC35A2, SLC36A3, SLC39A1, SLC6A13, SLC6A18, SLC6A7, SLITRK6, SMCO1,
SMCO3, SOX17, SPEGNB, SPG7, SPINT4, SPRR2E, SRP54, SRRM2, STAC3, STING1, TACR2, TBPL2, TCN1, TDRD6, THEMIS, THTPA, TKTL1, TMEM121, TMEM223, TNFRSF13B, TNFRSF14, TRAT1, TRIM33, TRIM63, TRIM7,
TRPV3, TSPAN32, TTLL1, UBE2A, USP17L7, USP26, VPS52, VTN, WFDC11, YWHAH, ZCCHC12, ZNF257, ZNF350, ZNF440, ZNF534, ZNF713, ZNF732
